Organism: Homo sapiens
Source: Harmonizome dataset Carcinogenome Chemical Perturbation Carcinogenicity Signatures
Set type: small molecule perturbation
Association: gene-small molecule perturbation associations by differential expression of gene following small molecule perturbation
Measurement: gene expression by L1000 assay

Increased expression (31):
AGL, ST6GALNAC2, CXCR4, KIF5C, SQOR, IKBKE, SNX11, PKIG, ABCF1, TIPARP, CGRRF1, CASP7, CDK7, DENND2D, SLC9A1, MAP3K19, PRAMEF26, EAPP, ASH2L, CBX1, LSM1, LRRC61, HPRT1, PRKG2, EPHA1,
DNAJC11, DENND1C, CD3D, KIF5A, SCN5A, ALLC

Decreased expression (20):
- CDC45 (cell division cycle 45)
- HMG20B (high mobility group 20B)
- TCTA (T cell leukemia translocation altered)
- ANKRD10 (ankyrin repeat domain 10)
- BASP1 (brain abundant membrane attached signal protein 1)
- TRAP1 (TNF receptor associated protein 1)
- GRWD1 (glutamate rich WD repeat containing 1)
- RPS5 (ribosomal protein S5)
- KDM3A (lysine demethylase 3A)
- DECR1 (2,4-dienoyl-CoA reductase 1)
- TXLNA (taxilin alpha)
- BLCAP (BLCAP apoptosis inducing factor)
- CD81 (CD81 molecule)
- SLC25A1 (solute carrier family 25 member 1)
- COTL1 (coactosin like F-actin binding protein 1)
- USP13 (ubiquitin specific peptidase 13)
- CYTH2 (cytohesin 2)
- PRPF38B (pre-mRNA processing factor 38B)
- TAC4 (tachykinin precursor 4)
- PABPC4 (poly(A) binding protein cytoplasmic 4)

Set: CRCGN015_MCF10A.TP53.M_24H:P22
dibenzo[a,h]pyrene 100.48 um perturbation at 24 h in MCF10A.TP53.M (Carcinogenome)
